# Gallic acid (hydrate)_SW1417

Organism: Homo sapiens
Source: Harmonizome dataset Tahoe Therapeutics Tahoe 100M Perturbation Atlas
Set type: drug perturbation
Association: gene-drug perturbation associations by differential expression of gene following drug perturbation
Measurement: gene expression by RNA-seq

Gallic acid (hydrate) perturbation in SW1417 cell line (Tahoe Therapeutics)

Increased expression (100):
- HSP90AB1 (heat shock protein 90 alpha family class B member 1)
- PTMA (prothymosin alpha)
- TOP2A (DNA topoisomerase II alpha)
- SYNE2 (spectrin repeat containing nuclear envelope protein 2)
- CENPF (centromere protein F)
- CALM2 (calmodulin 2)
- NPM1 (nucleophosmin 1)
- DCBLD2 (discoidin, CUB and LCCL domain containing 2)
- STT3B (STT3 oligosaccharyltransferase complex catalytic subunit B)
- CTNNB1 (catenin beta 1)
- NFAT5 (nuclear factor of activated T cells 5)
- TPX2 (TPX2 microtubule nucleation factor)
- RPL23 (ribosomal protein L23)
- RPL21 (ribosomal protein L21)
- HNRNPA2B1 (heterogeneous nuclear ribonucleoprotein A2/B1)
- DSPP (dentin sialophosphoprotein)
- ATP1A4 (ATPase Na+/K+ transporting subunit alpha 4)
- RPS12 (ribosomal protein S12)
- HSP90B1 (heat shock protein 90 beta family member 1)
- PDIA3 (protein disulfide isomerase family A member 3)
- FXR1 (FMR1 autosomal homolog 1)
- CANX (calnexin)
- KTN1 (kinectin 1)
- SDK1 (sidekick cell adhesion molecule 1)
- FTL (ferritin light chain)
- EIF3A (eukaryotic translation initiation factor 3 subunit A)
- CDC42BPA (CDC42 binding protein kinase alpha)
- XPO1 (exportin 1)
- ITGB1 (integrin subunit beta 1)
- SMC4 (structural maintenance of chromosomes 4)
- MED13L (mediator complex subunit 13L)
- DPY19L1 (dpy-19 like C-mannosyltransferase 1)
- CD46 (CD46 molecule)
- SEMA3B (semaphorin 3B)
- MTHFD2 (methylenetetrahydrofolate dehydrogenase (NADP+ dependent) 2, methenyltetrahydrofolate cyclohydrolase)
- MGAT5 (alpha-1,6-mannosylglycoprotein 6-beta-N-acetylglucosaminyltransferase)
- TOP2B (DNA topoisomerase II beta)
- SLC12A2 (solute carrier family 12 member 2)
- EIF2A (eukaryotic translation initiation factor 2A)
- PRPF40A (pre-mRNA processing factor 40A)
- NUCKS1 (nuclear casein kinase and cyclin dependent kinase substrate 1)
- USP3 (ubiquitin specific peptidase 3)
- PDIA6 (protein disulfide isomerase family A member 6)
- NIPBL (NIPBL cohesin loading factor)
- PPP1R15A (protein phosphatase 1 regulatory subunit 15A)
- UACA (uveal autoantigen with coiled-coil domains and ankyrin repeats)
- HSPD1 (heat shock protein family D (Hsp60) member 1)
- UBR5 (ubiquitin protein ligase E3 component n-recognin 5)
- SERINC5 (serine incorporator 5)
- MKI67 (marker of proliferation Ki-67)
- RPL18 (ribosomal protein L18)
- GOLGA4 (golgin A4)
- GBE1 (1,4-alpha-glucan branching enzyme 1)
- TXNIP (thioredoxin interacting protein)
- ZNF292 (zinc finger protein 292)
- TES (testin LIM domain protein)
- B4GALT5 (beta-1,4-galactosyltransferase 5)
- ANP32B (acidic nuclear phosphoprotein 32 family member B)
- XRN2 (5'-3' exoribonuclease 2)
- TRPM7 (transient receptor potential cation channel subfamily M member 7)
- VMP1 (vacuole membrane protein 1)
- SPTBN1 (spectrin beta, non-erythrocytic 1)
- DSTN (destrin, actin depolymerizing factor)
- RAD51B (RAD51 paralog B)
- ADAM10 (ADAM metallopeptidase domain 10)
- CKAP5 (cytoskeleton associated protein 5)
- DNAJA1 (DnaJ heat shock protein family (Hsp40) member A1)
- SLTM (SAFB like transcription modulator)
- CBX3 (chromobox 3)
- KDM6A (lysine demethylase 6A)
- DDIT4 (DNA damage inducible transcript 4)
- PSME4 (proteasome activator subunit 4)
- NEDD4L (NEDD4 like E3 ubiquitin protein ligase)
- RASA2 (RAS p21 protein activator 2)
- FMR1 (fragile X messenger ribonucleoprotein 1)
- NAP1L1 (nucleosome assembly protein 1 like 1)
- U2SURP (U2 snRNP associated SURP domain containing)
- RPS3 (ribosomal protein S3)
- RAD21 (RAD21 cohesin complex component)
- YAP1 (Yes1 associated transcriptional regulator)
- TM9SF3 (transmembrane 9 superfamily member 3)
- CSDE1 (cold shock domain containing E1)
- COPB1 (coat protein complex I subunit beta 1)
- CLINT1 (clathrin interactor 1)
- FNBP4 (formin binding protein 4)
- NHSL1 (NHS like 1)
- ECT2 (epithelial cell transforming 2)
- TBC1D8 (TBC1 domain family member 8)
- RPL26 (ribosomal protein L26)
- RYK (receptor like tyrosine kinase)
- ASPM (assembly factor for spindle microtubules)
- PSMA7 (proteasome 20S subunit alpha 7)
- CSNK1A1 (casein kinase 1 alpha 1)
- STRN3 (striatin 3)
- ENO1 (enolase 1)
- RPL10A (ribosomal protein L10a)
- ERO1A (endoplasmic reticulum oxidoreductase 1 alpha)
- EIF4G2 (eukaryotic translation initiation factor 4 gamma 2)
- TRIO (trio Rho guanine nucleotide exchange factor)
- HMGB2 (high mobility group box 2)

Decreased expression (100):
GAPDH TMSB10 FTH1 CCND1 LOC102724023 KRT8 EIF1 ACTG1 MAML2 CST3 RPLP1 PTPRN2 AGAP1 ACTN4 TIMP2 FLNA ZNFX1 FUS LOC112694756 BCL2L1 HLA-A RPL32 EGR1 ZBTB20 ZMYND8
P4HB POLR2A PPDPF RPS15 PLEC GNAS RPL13A BRD2 PABPC1 AHNAK ITGB4 LMNA MIDN RPS11 PRRC2B RPL28 RPL38 SEC31A RPL35A PKM MAP4 MT2A HM13 RALY TRPC4AP
S100A10 DLG1 ATP5F1B PIK3C2A RPS20 NDRG1 NCOR2 AGO2 WNK1 CNNM4 CDK13 RPL8 MYH14 EIF4A1 MAP1LC3B RPS29 MON2 HDLBP RPS23 CDK2AP2 ADNP ATXN2 ZFHX3 HLA-B CEP95
DIAPH1 RPL7A HNRNPH1 SRRM3 HELZ2 S100A2 EIF2S2 ZFP36 IRF1 RPS21 JMJD1C TRMT112 ZBTB38 SLC20A2 CLDN4 APBB2 RPL30 SLC3A2 IER3 DDX17 PPL PPFIA1 ATP6V0C PLEKHA7 LUC7L3
